Organism: Homo sapiens
Source: Enrichr library LINCS L1000 Chem Pert
Set type: genes differentially expressed after treatment with a drug or compound
Resource: https://clue.io/

Up-regulated or higher (70):
ZSCAN12, ZNF839, POLR1HASP, KIF5C, PRKAG2, AK2, CROCC, POLE2, FERRY3, SMC1A, ABCA5, HDAC6, FAM149B1, ARHGAP28, ZNRF4, ZP2, ZNF93, ASPN, PKP3, ZYX, CREB1, ZZEF1, MAIP1, HSD17B11, KCNK5,
CACYBP, KDM4B, ABCA6, DCAF10, SMNDC1, LAP3, DSG2, CBLL1, ADH5, CCNB1, CCL25, COL8A2, MVB12B, RASGRF1, RBM15B, ATP2C1, ASRGL1, FBXL12, CEP72, CPA4, BATF, SH3BP5, CTRB2, ZNF84, JUN,
NUP62, ZRSR2, CA14, ERLIN1, GLP2R, NR3C1, CARMIL1, BCLAF1, UTP14A, NOL3, SLC5A6, GRID2, ZNHIT1, ADAM23, SPICE1, ZPBP, CDH3, JPT2, C5, ACSBG1

Down-regulated or lower (27):
ADM, AFF1, ALDH6A1, ALOX5, ARSD, ATG3, ATP6V0E1, AXIN1, BCLAF1, BLK, CASK, CCNC, CDK10, CLSTN1, COPB2, DAG1, ECEL1, EGFR, EID1, ERAL1, GINS2, IGFBP2, ISL1, ITIH4, OXCT1,
RAB27A, RPAP1

Gene list: CPC017 HEPG2 6H-niguldipine-10.0
